CPC019 MCF7 24H-BRD-K17953061-10.0
Homo sapiens, Enrichr library LINCS L1000 Chem Pert

Set type: genes differentially expressed after treatment with a drug or compound
Resource: https://clue.io/

Up-regulated or higher (140):
- PHC1 (polyhomeotic homolog 1)
- CHD8 (chromodomain helicase DNA binding protein 8)
- IGF2R (insulin like growth factor 2 receptor)
- KCNK5 (potassium two pore domain channel subfamily K member 5)
- ATP6V0A1 (ATPase H+ transporting V0 subunit a1)
- KRT5 (keratin 5)
- ADAM17 (ADAM metallopeptidase domain 17)
- CLU (clusterin)
- CYBB (cytochrome b-245 beta chain)
- ACAA2 (acetyl-CoA acyltransferase 2)
- INPP5D (inositol polyphosphate-5-phosphatase D)
- PLCE1 (phospholipase C epsilon 1)
- ZWILCH (zwilch kinetochore protein)
- HIC2 (HIC ZBTB transcriptional repressor 2)
- PPAN (peter pan homolog)
- NEU2 (neuraminidase 2)
- PLEKHH3 (pleckstrin homology, MyTH4 and FERM domain containing H3)
- TSKU (tsukushi, small leucine rich proteoglycan)
- ZFAND5 (zinc finger AN1-type containing 5)
- IGFALS (insulin like growth factor binding protein acid labile subunit)
- PPFIBP2 (PPFIB scaffold protein 2)
- KRT19P2 (keratin 19 pseudogene 2)
- HSPG2 (heparan sulfate proteoglycan 2)
- NOS2 (nitric oxide synthase 2)
- CAPN10 (calpain 10)
- PNLIPRP2 (pancreatic lipase related protein 2 (gene/pseudogene))
- SYNRG (synergin gamma)
- SMYD3 (SET and MYND domain containing 3)
- NPAS2 (neuronal PAS domain protein 2)
- P2RY2 (purinergic receptor P2Y2)
- TCF12 (transcription factor 12)
- CEP68 (centrosomal protein 68)
- CCL17 (C-C motif chemokine ligand 17)
- BBIP1 (BBSome interacting protein 1)
- PRDM9 (PR/SET domain 9)
- WFDC8 (WAP four-disulfide core domain 8)
- P2RY14 (purinergic receptor P2Y14)
- AASS (aminoadipate-semialdehyde synthase)
- MIA2 (MIA SH3 domain ER export factor 2)
- ABCD3 (ATP binding cassette subfamily D member 3)
- ARHGAP19 (Rho GTPase activating protein 19)
- ULK2 (unc-51 like autophagy activating kinase 2)
- BTD (biotinidase)
- ITCH (itchy E3 ubiquitin protein ligase)
- ABCF2 (ATP binding cassette subfamily F member 2)
- HBB (hemoglobin subunit beta)
- KNL1 (kinetochore scaffold 1)
- NPR3 (natriuretic peptide receptor 3)
- TAF6 (TATA-box binding protein associated factor 6)
- TCF3 (transcription factor 3)
- ITGB4 (integrin subunit beta 4)
- COPE (coat protein complex I subunit epsilon)
- TEAD3 (TEA domain transcription factor 3)
- CAD (carbamoyl-phosphate synthetase 2, aspartate transcarbamylase, and dihydroorotase)
- CPSF7 (cleavage and polyadenylation specific factor 7)
- KLHL20 (kelch like family member 20)
- PPP1CA (protein phosphatase 1 catalytic subunit alpha)
- NRP1 (neuropilin 1)
- ALOX5AP (arachidonate 5-lipoxygenase activating protein)
- NR0B2 (nuclear receptor subfamily 0 group B member 2)
- MAPRE3 (microtubule associated protein RP/EB family member 3)
- SMC3 (structural maintenance of chromosomes 3)
- ZXDC (ZXD family zinc finger C)
- ZSCAN18 (zinc finger and SCAN domain containing 18)
- BICD2 (BICD cargo adaptor 2)
- ZSCAN5A (zinc finger and SCAN domain containing 5A)
- NOX4 (NADPH oxidase 4)
- DDX28 (DEAD-box helicase 28)
- NBR1 (NBR1 autophagy cargo receptor)
- KAT8 (lysine acetyltransferase 8)
- GSTK1 (glutathione S-transferase kappa 1)
- TMEM161A (transmembrane protein 161A)
- IDH3A (isocitrate dehydrogenase (NAD(+)) 3 catalytic subunit alpha)
- EID1 (EP300 interacting inhibitor of differentiation 1)
- TANC2 (tetratricopeptide repeat, ankyrin repeat and coiled-coil containing 2)
- PRAMEF11 (PRAME family member 11)
- PATJ (PATJ crumbs cell polarity complex component)
- CILP (cartilage intermediate layer protein)
- IQCH (IQ motif containing H)
- IL27RA (interleukin 27 receptor subunit alpha)
- IMPG1 (interphotoreceptor matrix proteoglycan 1)
- ASAP2 (ArfGAP with SH3 domain, ankyrin repeat and PH domain 2)
- TALDO1 (transaldolase 1)
- PIGF (phosphatidylinositol glycan anchor biosynthesis class F)
- HAX1 (HCLS1 associated protein X-1)
- PRKX (protein kinase cAMP-dependent X-linked catalytic subunit)
- KDM4A (lysine demethylase 4A)
- F3 (coagulation factor III, tissue factor)
- LAG3 (lymphocyte activating 3)
- LMF2 (lipase maturation factor 2)
- HAVCR1 (hepatitis A virus cellular receptor 1)
- ZNF148 (zinc finger protein 148)
- TP53AIP1 (tumor protein p53 regulated apoptosis inducing protein 1)
- DMWD (DM1 locus, WD repeat containing)
- DTX2 (deltex E3 ubiquitin ligase 2)
- ARHGAP22 (Rho GTPase activating protein 22)
- APOA1 (apolipoprotein A1)
- RADX (RPA1 related single stranded DNA binding protein, X-linked)
- SHTN1 (shootin 1)
- CTNNA1 (catenin alpha 1)
- LINC00574 (long independently transcribed non-coding RNA 574)
- HUNK (hormonally up-regulated Neu-associated kinase)
- COPZ1 (coat protein complex I subunit zeta 1)
- PTPRC (protein tyrosine phosphatase receptor type C)
- DTNA (dystrobrevin alpha)
- MEIS3P1 (Meis homeobox 3 pseudogene 1)
- ID4 (inhibitor of DNA binding 4)
- LOX (lysyl oxidase)
- KDELR2 (KDEL endoplasmic reticulum protein retention receptor 2)
- KLK13 (kallikrein related peptidase 13)
- ZSCAN2 (zinc finger and SCAN domain containing 2)
- IDH3B (isocitrate dehydrogenase (NAD(+)) 3 non-catalytic subunit beta)
- MVB12B (multivesicular body subunit 12B)
- RTN3 (reticulon 3)
- ZWINT (ZW10 interacting kinetochore protein)
- OGT (O-linked N-acetylglucosamine (GlcNAc) transferase)
- MAP4K5 (mitogen-activated protein kinase kinase kinase kinase 5)
- RBCK1 (RANBP2-type and C3HC4-type zinc finger containing 1)
- ERG (ETS transcription factor ERG)
- NPHS1 (NPHS1 adhesion molecule, nephrin)
- ASCC1 (activating signal cointegrator 1 complex subunit 1)
- IFNW1 (interferon omega 1)
- PRDM5 (PR/SET domain 5)
- PRR16 (proline rich 16)
- PRPF18 (pre-mRNA processing factor 18)
- NPR2 (natriuretic peptide receptor 2)
- NOTCH2 (notch receptor 2)
- L1CAM (L1 cell adhesion molecule)
- HUS1 (HUS1 checkpoint clamp component)
- ATOSB (atos homolog B)
- KIF22 (kinesin family member 22)
- CXCR5 (C-X-C motif chemokine receptor 5)
- ZBTB24 (zinc finger and BTB domain containing 24)
- MPP3 (MAGUK p55 scaffold protein 3)
- PPP2R5D (protein phosphatase 2 regulatory subunit B'delta)
- NTRK2 (neurotrophic receptor tyrosine kinase 2)
- DPT (dermatopontin)
- CYP1A2 (cytochrome P450 family 1 subfamily A member 2)
- ENSA (endosulfine alpha)
- RGS9 (regulator of G protein signaling 9)

Down-regulated or lower (183):
A1CF, ABCF1, ABLIM1, ACAT1, ACOX3, ACRV1, ADAM10, ADGRB1, ADH5, ADH7, AGK, AGRP, AJAP1, ALDOC, ANKRD10, ANKRD36BP2, ANKRD55, ANXA11, ANXA5, AOX1, APOB, APOO, AQP1, ARAP2, ARG2,
ARHGAP25, ARHGAP32, ARHGAP44, ARHGEF12, ARID5B, ARIH2, ARMH3, ARRB2, ASB1, ASMT, ATAT1, ATP2A3, ATP2C1, ATP4A, ATP6AP2, ATP9A, ATPAF2, ATXN7L1, AUH, B4GALT3, BABAM2, BAHD1, BMAL2, BMS1, BSPRY,
BTG3, CA12, CALCA, CALCRL, CALM1, CAMK1G, CAPNS1, CAPRIN1, CARMIL1, CASKIN2, CASP3, CAT, CBFB, CCDC93, CCNT2, CCT8, CD33, CD3G, CD4, CD6, CD86, CDC25B, CDON, CENPC, CENPM,
CEP112, CEP83, CGGBP1, CHD3, CHIC2, CNOT4, COPB2, CRY1, CSN3, CTNND1, CTSD, DAP, DAXX, DDX19A, DEGS1, DEPDC5, DFFA, DIAPH1, DNAH6, DNAJA3, DNALI1, DSP, DTNB, DUSP3, EEF1D,
EID1, ELF5, ELK4, EML3, ERAP1, ESRRA, EXOC3, FAM13A, FAM186A, FBRS, FGF6, FGFR2, FKBP4, FLNB, FUBP1, GALNT2, GBE1, GFER, GGA1, GGTLC2, GJB1, GLUD2, GNA12, GNPDA1, GOSR1,
GPX7, GTF3C2, HADH, HADHB, HAND2, HARS1, HEBP1, HEG1, HESX1, HFE, HIKESHI, HLF, HLTF, HOXB7, HOXD10, HROB, HTR3B, ICAM3, IGHM, INPP1, IPO13, IQGAP1, JADE2, KAT6A, KIF14,
LIPA, MELK, METRN, MNAT1, MYL9, NNT, NPEPL1, NUP93, NUSAP1, PAK6, PCM1, PHGDH, PSMB10, PSMD2, RAB3GAP1, RFC2, RHOV, RXYLT1, SCP2, SLC25A14, SMNDC1, SORBS3, SOX11, SPAG7, STAT5B,
TASOR2, TFDP1, TIMP2, TMCO1, TMEM97, TSR3, USP14, ZNF451
